# Rab10 Impaired Glucose Uptake GSE70123 1

Organism: Mus musculus
Source: Enrichr library RNAseq Automatic GEO Signatures Mouse
Set type: genes differentially expressed between conditions of a GEO RNA-seq study

Up-regulated or higher (250):
Tcf7 Pglyrp2 Mapk6 Mrps2 Msra Gvin5 Themis Slc25a1 Pxmp4 Kcne5 H1f10 Gimap6 Ppp1r1a Gimap4 Ubqln1 B4galnt1 Smim13 Apmap Gys2 Serpina3b Reep6 Tlr11 Ier2 Slc31a1 Sycp3
Ilrun Cry1 Adam12 Cyp2f2 Bcl2l14 Psat1 Tlr12 Nrg4 Rbpms2 Fbxo45 Dmpk Snhg16 Tst Cxcr6 Mdh1 Gm11868 Cacng7 Noa1 Ofcc1 Dnajc15 Slc13a4 B3gnt2 Serpina3k Ca3 Coro2a
Shld2 Gpc1 Bcl6b Fam117b P2ry1 Accsl Nkg7 Cd3g Trp53i11 Sybu Icos Gpt Shb Rnpep 9330159F19Rik Klra7 Ppm1m Echdc1 Pecr 2010003K11Rik Slc4a7 Tg Clmp Gm3488 Tgm3
C1qtnf12 Tm7sf2 Rgs7 St3gal6 Uri1 Sccpdh Ralgapa2 Rmdn3 Arfgap3 Gvin1 Atad3a Larp4 Trbc1 Spn Camk2b Yeats4 Grap2 Ctif Trappc9 Slc38a3 Stat1 Mccc2 Opn3 Tpi1 Raver2
Sh3glb2 Sctr 1110002E22Rik Il2rb Plin1 H2-Q6 Acss2 Lck Mccc1 Slc19a1 Dap Borcs7 Lat Psen2 Prkce Gfer Adig Plekhf2 Bkgd Serpina3g Nxpe5 Taldo1 Lgals12 Aknad1 Calhm6
Klf13 Adrm1 Syt12 Rnf149 Isoc2a Thrsp Cxcr3 Ctsw Zfand2b Serpina3j Gsto1 Atp6-ps Pon1 Wfdc21 Itgb7 Cmbl Kcmf1 Mpst Kcnk2 Jchain Klf16 Mup10 Slc6a12 Dgat1 Cep85
Ccdc6 Cd247 Gimap7 Myl6b Aldh2 Lhfpl2 Nrxn1 Mup16 Plaat3 Map3k5 Por Asns Shisa6 Zfp683 Abcb6 Cd6 Aldh4a1 Pla2g2e Pex3 Acsm5 Tbx21 Sowahc Tmem179 Slc25a10 Mgst2
Rhbdl1 Srm Gm20683 Dhcr24 Nnmt Celsr2 Psme4 Atrn Unc119 Bcl11b Bckdhb Lrtm1 Cd96 Me2 Tfr2 Cd4 Dync2i2 Itga7 Rpe Ak2 Cdc40 Ms4a4b Gimap3 Dcxr Gabrb3
Cbr2 Gm38392 Prxl2b Tlcd2 Oxct1 Dera Topaz1 Septin6 Trac Nsdhl Ifrd1 Tap1 Timm50 Aldh1a7 Klhl2 Tafa5 Cd7 Tlcd1 Ankrd23 Bltp3b Gsta4 Ntsr2 Mocs1 Sh2d2a Apoc1
Rnase6 Gprin1 B930094E09Rik Igkc Trp63 Metap1 Aldh3b2 Eci3 Phgdh Hacl1 Ccl22 Clstn3 Bscl2 Dll1 Frmd3 Mup13 Hsd17b12 Mup18 Cd164l2 Adora2a Tdrd7 Vars2 Olfm1 Hebp1 Rsph3a

Down-regulated or lower (250):
Tmem140, Klhl29, Hoxc5, Ift70b, Zfp345, Cyp27a1, Ccdc82, Pbx1, Col5a1, Oscp1, Hsd11b1, Vwa5a, Nf2, Zfp386, H6pd, Map9, Gm6882, Prn, Pnp2, Lix1l, Disp2, Wdr13, Mmp28, Maml2, Rbm20,
Atp11a, Thbs2, Ldhb, RP23-74O12.6, Myo1h, Intu, Wdr31, Gm12346, Cxcr5, Creb3l4, Zfp1006, Hr, Ube2w, Ms4a1, Zfp780b, Slc27a2, Prrx1, Lztr1, AU041133, Ccdc181, Trpc1, Poglut1, Anxa5, Sri, Hspa4l,
Slc35e4, Plod2, Ssbp2, Tmem134, Cnp, Kirrel1, Rimklb, Bbs4, Prr13, Mfge8, Ptprz1, Xdh, Apoa2, Abhd4, Slc17a5, Serpinb6a, 2310022B05Rik, G6pdx, Usp29, Gdpd5, Snx33, Prelid3a, Senp7, Mturn, Nat8l,
Pold4, Creb3l2, Spon1, Map3k4, Ighd, Gjc1, Yipf2, Htra1, Plcd4, Rgl3, Ctsz, Klhl13, Serpinb2, Cacna1i, Spata31f1d, Rab10, Mlh3, Gm12978, Acox3, Smad9, Zfp846, Cped1, Irf2bp2, Cyb5r4, Tceal8,
Cyld, Plscr4, Plppr3, Myo1d, Kcnn1, Ttll13, Rbm43, Rdm1, Glt8d1, Zfp973, Ccdc137, Casp12, Col12a1, Ddo, Cdk2ap1rt, Cdk6, Ppfibp2, Glb1l, Anxa1, Oxtr, Smim10l2a, Flnb, Hmgcs2, Trpm4, Ntrk3,
H3c15, Tmem150a, Cd5l, Ptrh1, Pmp22, Zfp493, Palm3, Masp1, Saa3, Slfn4, Tbx18, Slc30a2, Gm18180, Pam, Fhl1, Gm16867, Dixdc1, Chst12, Rbms3, Tbc1d19, 6430571L13Rik, Zfp862-ps, Ppil6, Ctsl, Plp2,
Kiss1r, Bahcc1, Prg4, Otop1, Gm18451, Zfp1003, Gpx8, Or5au1, Alox15, Ttf1, Cfap74, Fndc3b, Svep1, Mlx, Morn2, Deptor, Lgals8, Ost4, Celsr3, Tnfaip3, Arrb1, Gatd1, Clec4d, Camkk2, Pou2af1,
C4b, Sugt1, Stbd1, Rpl17-ps5, Odc1, Aph1b, Kcnj15, Cfap36, Pla2r1, Sdk1, Sec16b, Stambpl1, Pax5, Abca8b, Slc68a2, Vim, Ackr4, Xpo1, Ift80, Mxi1, Fabp3, Stard10, Kif3a, Morn4, Zfp655,
Elapor2, Dnajc1, Scn7a, Tfpi, Fbln5, Gm2810, Cryzl1, Fbxo6, Efhc1, Igf2r, Ccn5, Invs, Guk1, Cd63, Pierce2, Tstd3, Dzank1, Dock8, Coq4, Slc25a24, Slc16a6, Maoa, Sox5, Rnf213, Abca5,
Nbas, Synpo2, Adissp, Rps6kl1, Iftap, Gm14399, Trim65, Tspan18, Taf9b, Nap1l1, Syngr1, Cetn4, Gm11992, Gm14305, Lbp, Zbtb8os, Trim16, Meis2, Gng10, Thbs1, Meis1, Mst1r, Slc33a1, Tmprss11a, Zfp369

Study: GSE70123
